# Drospirenone_NCI-H596

Organism: Homo sapiens
Source: Harmonizome dataset Tahoe Therapeutics Tahoe 100M Perturbation Atlas
Set type: drug perturbation
Association: gene-drug perturbation associations by differential expression of gene following drug perturbation
Measurement: gene expression by RNA-seq

Drospirenone perturbation in NCI-H596 cell line (Tahoe Therapeutics)

Increased expression (61):
- CD55 (CD55 molecule (Cromer blood group))
- IGFBP3 (insulin like growth factor binding protein 3)
- ARIH1 (ariadne RBR E3 ubiquitin protein ligase 1)
- FMN1 (formin 1)
- PTPRJ (protein tyrosine phosphatase receptor type J)
- ANKRD11 (ankyrin repeat domain 11)
- MATR3 (matrin 3)
- ATP13A3 (ATPase 13A3)
- BACE2 (beta-secretase 2)
- HNRNPU (heterogeneous nuclear ribonucleoprotein U)
- ERRFI1 (ERBB receptor feedback inhibitor 1)
- GBE1 (1,4-alpha-glucan branching enzyme 1)
- PDE10A (phosphodiesterase 10A)
- SGIP1 (SH3GL interacting endocytic adaptor 1)
- SPAG9 (sperm associated antigen 9)
- ZNF292 (zinc finger protein 292)
- IMMP2L (inner mitochondrial membrane peptidase subunit 2)
- NAP1L1 (nucleosome assembly protein 1 like 1)
- PDLIM5 (PDZ and LIM domain 5)
- HERC4 (HECT and RLD domain containing E3 ubiquitin protein ligase 4)
- RUNX1 (RUNX family transcription factor 1)
- NDRG1 (N-myc downstream regulated 1)
- TOP1 (DNA topoisomerase I)
- HSP90B1 (heat shock protein 90 beta family member 1)
- EXT1 (exostosin glycosyltransferase 1)
- ELL2 (elongation factor for RNA polymerase II 2)
- NAMPT (nicotinamide phosphoribosyltransferase)
- PDE4D (phosphodiesterase 4D)
- PRKCA (protein kinase C alpha)
- RBPJ (recombination signal binding protein for immunoglobulin kappa J region)
- ZC3HAV1 (zinc finger CCCH-type containing, antiviral 1)
- RPS6 (ribosomal protein S6)
- SND1 (staphylococcal nuclease and tudor domain containing 1)
- PSD3 (pleckstrin and Sec7 domain containing 3)
- ASH1L (ASH1 like histone lysine methyltransferase)
- PTPRM (protein tyrosine phosphatase receptor type M)
- RBM39 (RNA binding motif protein 39)
- PABPC1 (poly(A) binding protein cytoplasmic 1)
- P4HA1 (prolyl 4-hydroxylase subunit alpha 1)
- ADARB2 (adenosine deaminase RNA specific B2 (inactive))
- MAML2 (mastermind like transcriptional coactivator 2)
- FNDC3B (fibronectin type III domain containing 3B)
- NKD1 (NKD inhibitor of Wnt signaling pathway 1)
- PTMA (prothymosin alpha)
- EEF2 (eukaryotic translation elongation factor 2)
- SETD5 (SET domain containing 5)
- HSPA5 (heat shock protein family A (Hsp70) member 5)
- PTPN12 (protein tyrosine phosphatase non-receptor type 12)
- FNDC3A (fibronectin type III domain containing 3A)
- DTNA (dystrobrevin alpha)
- DSCAM (DS cell adhesion molecule)
- TBC1D22A (TBC1 domain family member 22A)
- PLOD2 (procollagen-lysine,2-oxoglutarate 5-dioxygenase 2)
- NHSL1 (NHS like 1)
- ASPH (aspartate beta-hydroxylase)
- RORA (RAR related orphan receptor A)
- AKAP12 (A-kinase anchoring protein 12)
- ROBO1 (roundabout guidance receptor 1)
- PITPNC1 (phosphatidylinositol transfer protein cytoplasmic 1)
- PTK2 (protein tyrosine kinase 2)
- ATXN1 (ataxin 1)

Decreased expression (52):
- EGFR (epidermal growth factor receptor)
- GAPDH (glyceraldehyde-3-phosphate dehydrogenase)
- FN1 (fibronectin 1)
- TMSB10 (thymosin beta 10)
- MYO1E (myosin IE)
- PDE3A (phosphodiesterase 3A)
- MMAB (metabolism of cobalamin associated B)
- TRIO (trio Rho guanine nucleotide exchange factor)
- CD44 (CD44 molecule (IN blood group))
- LDHA (lactate dehydrogenase A)
- ITGB1 (integrin subunit beta 1)
- MYO6 (myosin VI)
- USP34 (ubiquitin specific peptidase 34)
- GPRC5A (G protein-coupled receptor class C group 5 member A)
- CXCL8 (C-X-C motif chemokine ligand 8)
- COL6A3 (collagen type VI alpha 3 chain)
- TPM4 (tropomyosin 4)
- MT2A (metallothionein 2A)
- ITGA2 (integrin subunit alpha 2)
- RPS3 (ribosomal protein S3)
- MYOF (myoferlin)
- SBF2 (SET binding factor 2)
- FTL (ferritin light chain)
- AGAP1 (ArfGAP with GTPase domain, ankyrin repeat and PH domain 1)
- LIMS1 (LIM zinc finger domain containing 1)
- MED13L (mediator complex subunit 13L)
- NALF1 (NALCN channel auxiliary factor 1)
- INHBA (inhibin subunit beta A)
- SAMD4A (sterile alpha motif domain containing 4A)
- SMYD3 (SET and MYND domain containing 3)
- NFAT5 (nuclear factor of activated T cells 5)
- MAML3 (mastermind like transcriptional coactivator 3)
- EFNA5 (ephrin A5)
- VIM (vimentin)
- DPP10 (dipeptidyl peptidase like 10)
- THSD4 (thrombospondin type 1 domain containing 4)
- ROBO2 (roundabout guidance receptor 2)
- GPC6 (glypican 6)
- COL6A1 (collagen type VI alpha 1 chain)
- P4HB (prolyl 4-hydroxylase subunit beta)
- DST (dystonin)
- WSB1 (WD repeat and SOCS box containing 1)
- RAD51B (RAD51 paralog B)
- RABGEF1 (RAB guanine nucleotide exchange factor 1)
- CDH13 (cadherin 13)
- ESYT2 (extended synaptotagmin 2)
- FAM13A (family with sequence similarity 13 member A)
- VCL (vinculin)
- MAP4K4 (mitogen-activated protein kinase kinase kinase kinase 4)
- ERO1A (endoplasmic reticulum oxidoreductase 1 alpha)
- SERPINE1 (serpin family E member 1)
- UBA6 (ubiquitin like modifier activating enzyme 6)
